Gene list: Fumaric acid_AN3 CA
Species: Homo sapiens
Database: Harmonizome dataset Tahoe Therapeutics Tahoe 100M Perturbation Atlas
Description: Fumaric acid perturbation in AN3 CA cell line (Tahoe Therapeutics)
Set type: drug perturbation
Association: gene-drug perturbation associations by differential expression of gene following drug perturbation
Measurement: gene expression by RNA-seq

Increased expression (100):
TMSB4X, VEGFA, EEF2, HNRNPA1, MEST, RPL3, HNRNPA2B1, EEF1A1, COL1A2, LOC112694756, SFTPA2, DBN1, NONO, TNIP1, SRRM2, CALR, MGP, HNRNPH1, NCOR2, CAPRIN1, RPL4, HNRNPD, KAZN, HNRNPA3, RBM39,
YWHAE, GSE1, H1-2, MYH9, H1-4, FGFR2, RPS4X, ARID1A, NUMA1, DOCK1, FUS, CEP250, RAD21, SET, PLEC, SF3B1, LUC7L3, BCOR, PTTG1IP, RACK1, HYOU1, PRRC2A, YWHAG, TOP2B, OGA,
RBM33, YWHAQ, EIF4H, HOXC6, CHD3, SREK1, MACF1, HSPA8, SLC2A1, MIDEAS, INCENP, EEF1G, EWSR1, APBB2, NPM1, DDIT4, ATG5, PNN, DHRS3, CNBP, YWHAZ, RPL13A, HOXA3, PLCG1, SGCE,
SMARCA1, PER1, TUBB, SPAG5, TP53BP1, MARCHF6, CNN3, TAF15, EYA1, SNX3, MINK1, RSRC2, RPL37, GTF3C1, DDX41, TRIP12, FAM120B, SEPTIN2, SPTY2D1, BTAF1, SUPT5H, SQSTM1, RPL11, EIF3E, OS9

Decreased expression (100):
GAPDH, PRKG1, HMGA2, VIM, CADM2, JMJD1C, IER3, SCD, HSP90AA1, IGF2, MKLN1, ARIH1, HSPA5, GBE1, RAB7A, TRIO, MYOF, GMDS, ITGB1, SBF2, ANKHD1, NIPBL, HMGA1, ASH1L, RPS6,
MSRB3, TULP4, TSC22D1, SLC38A2, PDE4B, CDK13, BMPR1A, RBPJ, PDE4D, NAP1L1, CBFB, PHF3, TAX1BP1, MYCBP2, HMGB1, CCNI, PUM2, FBXO11, PARD3, ZFAND3, TPT1, SPDYA, CENPF, ARL6IP1, TIAM2,
WASF2, INTS6, BAZ1A, GNB1, HNRNPC, CTBP2, FNDC3B, MAP4, OSBPL8, FBXL2, KTN1, ZNF207, STRN3, RPS23, CDK6, SMURF2, COL5A2, USP15, WAC, AK1, RSF1, TCF12, RPS8, FBXW7, ZFR,
CD55, TET1, CDKAL1, ADIPOR2, CENPE, BRAF, PAN3, TUT4, HSP90B1, ARHGAP12, ASPM, USP47, NFAT5, CUX1, CDC73, ANO6, KLHL24, EFNA5, VTI1A, MICU1, IMMP2L, AGO3, RREB1, RANBP17, ZFP36L1
